Organism: Homo sapiens
Source: Harmonizome dataset Tahoe Therapeutics Tahoe 100M Perturbation Atlas
Set type: drug perturbation
Association: gene-drug perturbation associations by differential expression of gene following drug perturbation
Measurement: gene expression by RNA-seq

Increased expression (100):
RPL23, RPS19, RPL26, MT2A, RPS3, RPS12, RPS17, RACK1, TMSB10, NDRG1, RPL37A, EEF2, RPL11, HSP90AB1, PPP1R15A, RPL12, RPL3, RPL18, RPL13A, RPL7, RPL4, RPS4X, RPL31, STC1, HNRNPH1,
NPM1, RPL9, RPS8, HSP90AA1, RPL37, RPS2, RPS15A, FLNA, PLEC, HNRNPA2B1, RPS27A, SHB, RPL36, RPL17-C18orf32, HIVEP2, NACA, SAMD4A, MCL1, RPL27, EEF1G, RPS14, RPS27, RPL21, PFKFB3, SRRM2,
UQCRB, INTS6, B2M, BACE2, AHNAK2, EEF1D, ANGPTL4, CTBP2, CXCL5, RPL30, RPL35, CALM1, LIMCH1, RPL19, HSPA8, IRS2, PDCD5, ZFP36, RPS27L, RPS7, KLF6, ETNK1, HERC4, FAT1, AHNAK,
HNRNPA1, LOC112694756, RBBP6, SET, PTPRF, PARP12, SFPQ, UACA, KCNMA1, TUBB4B, TPM3, SHANK2, GOLGB1, PEAK1, SHOC2, ENO2, NFE2L1, NAP1L1, SOX9, COX6B1, CHMP5, AADAC, ZMIZ1, TPI1, EIF4G2

Decreased expression (100):
GAPDH SERPINE1 ACTG1 FTH1 PABPC1 PHLDB2 IGFBP4 FNDC3B IGFBP3 ANXA2 KRT81 PDE4D AKR1C2 ITGB1 CA12 TBC1D8 EXT1 USP3 PAPPA ARHGAP26 TANC2 DOCK5 OSMR POTEF S100A10
TFPI NAMPT TXNRD1 KCTD9 SPAG9 ASPH PDE10A STAT1 EHBP1 RTN4 RICTOR HSP90B1 ITGA2 SMURF2 RAB1A KPNB1 TPT1 MAP1B ERO1A MT1X SBF2 GPCPD1 CANX NFAT5 HIF1A
FGD6 DENND4C DGKD ALDH1A1 RASA2 PNPT1 TOP2A MYO1E ACTR2 VCL SRGAP1 NF1 CCDC88A ADAM17 PTPN12 PTPRJ AGFG1 VDAC1 UBE2H UBC AKAP12 NRG1 USP34 PAFAH1B1 BMERB1
NRP1 PTBP3 SSH1 TBK1 TPM4 TMOD3 HIP1 KCMF1 RIN2 ELL2 TPM1 WDR45B CD44 HELZ NPEPPS CDCA2 EPAS1 SCAF11 KRT7 AP2B1 AKAP13 TFG GCC2 TM4SF1 NPC1

Gene list: Diammonium Glycyrrhizinate_A549
Diammonium Glycyrrhizinate perturbation in A549 cell line (Tahoe Therapeutics)
